Organism: Homo sapiens
Source: Enrichr library RummaGEO DrugPerturbations 2025
Set type: genes differentially expressed after treatment with a drug or compound
Resource: https://rummageo.com/

Up-regulated or higher (38):
- PTEN (phosphatase and tensin homolog)
- PPDPF (pancreatic progenitor cell differentiation and proliferation factor)
- SEC24C (SEC24 homolog C, COPII component)
- CYBC1 (cytochrome b-245 chaperone 1)
- CTSZ (cathepsin Z)
- RASAL1 (RAS protein activator like 1)
- P3H3 (prolyl 3-hydroxylase 3)
- MEN1 (menin 1)
- HSF1 (heat shock transcription factor 1)
- MRM2 (mitochondrial rRNA methyltransferase 2)
- CCDC120 (coiled-coil domain containing 120)
- VPS26B (VPS26 retromer complex component B)
- GLI4 (GLI family zinc finger 4)
- PCED1A (PC-esterase domain containing 1A)
- TRAPPC9 (trafficking protein particle complex subunit 9)
- SIPA1L3 (signal induced proliferation associated 1 like 3)
- ATP6V0E2 (ATPase H+ transporting V0 subunit e2)
- ZBTB44 (zinc finger and BTB domain containing 44)
- CD99L2 (CD99 molecule like 2)
- DIS3L (DIS3 like exosome 3'-5' exoribonuclease)
- RAP2A (RAP2A, member of RAS oncogene family)
- DPEP3 (dipeptidase 3)
- ASIC1 (acid sensing ion channel subunit 1)
- ANKRD17 (ankyrin repeat domain 17)
- AP1B1 (adaptor related protein complex 1 subunit beta 1)
- KMT5C (lysine methyltransferase 5C)
- A1BG (alpha-1-B glycoprotein)
- FBXL18 (F-box and leucine rich repeat protein 18)
- SLC2A4RG (SLC2A4 regulator)
- ZNF592 (zinc finger protein 592)
- MIA (MIA SH3 domain containing)
- PAQR7 (progestin and adipoQ receptor family member 7)
- MYO9B (myosin IXB)
- CCNI (cyclin I)
- SLCO2B1 (solute carrier organic anion transporter family member 2B1)
- TMPPE (transmembrane protein with metallophosphoesterase domain)
- TYSND1 (trypsin like peroxisomal matrix peptidase 1)
- SOCS4 (suppressor of cytokine signaling 4)

Down-regulated or lower (40):
BIRC2, BIRC5, CCNB1, CEBPG, CITED2, CLIC4, COPG2, CRYBB1, CSTF2T, DYNC2I2, EFNA2, EID1, FABP4, FAHD1, GARIN1B, GRXCR2, H2AC25, HDAC6, HNRNPH2, IFIT1B, ING3, LRIF1, LRIG1, MCM5, MMAB,
PCBP1, PCYT2, PEX39, PMF1-BGLAP, RASGEF1B, RHOA, RHOC, RTL8C, SNX17, TCTA, TMEM191C, TSPYL4, UBE2B, UPP1, YWHAZ

Gene list: GSE255988 2 V 0 ETHANOL HUMAN
Study: GSE255988
